# CPC005 A549 6H-e6 berbamine-10.0

Organism: Homo sapiens
Source: Enrichr library LINCS L1000 Chem Pert
Set type: genes differentially expressed after treatment with a drug or compound
Resource: https://clue.io/

Up-regulated or higher (62):
- FLJ42627 (uncharacterized LOC645644)
- CRLF1 (cytokine receptor like factor 1)
- ASRGL1 (asparaginase and isoaspartyl peptidase 1)
- KRT4 (keratin 4)
- SOX11 (SRY-box transcription factor 11)
- NOTCH1 (notch receptor 1)
- BATF (basic leucine zipper ATF-like transcription factor)
- PNLIPRP2 (pancreatic lipase related protein 2 (gene/pseudogene))
- CCHCR1 (coiled-coil alpha-helical rod protein 1)
- PTK2B (protein tyrosine kinase 2 beta)
- CLPX (caseinolytic mitochondrial matrix peptidase chaperone subunit X)
- ABI2 (abl interactor 2)
- CACYBP (calcyclin binding protein)
- DDX27 (DEAD-box helicase 27)
- GNB5 (G protein subunit beta 5)
- DSG2 (desmoglein 2)
- ZWINT (ZW10 interacting kinetochore protein)
- PROS1 (protein S)
- ARHGAP28 (Rho GTPase activating protein 28)
- ZWILCH (zwilch kinetochore protein)
- NAXD (NAD(P)HX dehydratase)
- FAIM (Fas apoptotic inhibitory molecule)
- ITGB3 (integrin subunit beta 3)
- CRISP1 (cysteine rich secretory protein 1)
- CA12 (carbonic anhydrase 12)
- HNRNPH2 (heterogeneous nuclear ribonucleoprotein H2)
- SLC26A1 (solute carrier family 26 member 1)
- KLF3-AS1 (KLF3 antisense RNA 1)
- CBFA2T2 (CBFA2/RUNX1 partner transcriptional co-repressor 2)
- GNAI3 (G protein subunit alpha i3)
- AMZ2 (archaelysin family metallopeptidase 2)
- OPRM1 (opioid receptor mu 1)
- EP400 (E1A binding protein p400)
- LAMB4 (laminin subunit beta 4)
- APLNR (apelin receptor)
- TNK2 (tyrosine kinase non receptor 2)
- TMT1A (thiol methyltransferase 1A)
- DLGAP1 (DLG associated protein 1)
- PLEKHH3 (pleckstrin homology, MyTH4 and FERM domain containing H3)
- NR2F6 (nuclear receptor subfamily 2 group F member 6)
- CAPN10 (calpain 10)
- NFATC3 (nuclear factor of activated T cells 3)
- EPS8 (EGFR pathway substrate 8, signaling adaptor)
- CDH3 (cadherin 3)
- ZXDB (zinc finger X-linked duplicated B)
- GPR65 (G protein-coupled receptor 65)
- EDA2R (ectodysplasin A2 receptor)
- ASB4 (ankyrin repeat and SOCS box containing 4)
- ST3GAL6 (ST3 beta-galactoside alpha-2,3-sialyltransferase 6)
- CDC45 (cell division cycle 45)
- STK39 (serine/threonine kinase 39)
- CDC20 (cell division cycle 20)
- DNAH9 (dynein axonemal heavy chain 9)
- LHX2 (LIM homeobox 2)
- CHRDL1 (chordin like 1)
- BID (BH3 interacting domain death agonist)
- DPT (dermatopontin)
- PMPCA (peptidase, mitochondrial processing subunit alpha)
- CR2 (complement C3d receptor 2)
- ZXDC (ZXD family zinc finger C)
- DICER1 (dicer 1, ribonuclease III)
- DLGAP4 (DLG associated protein 4)

Down-regulated or lower (17):
- CDC42BPA (CDC42 binding protein kinase alpha)
- GOSR1 (golgi SNAP receptor complex member 1)
- ARHGAP25 (Rho GTPase activating protein 25)
- DDX28 (DEAD-box helicase 28)
- GPRASP3 (G protein-coupled receptor associated sorting protein family member 3)
- ZZEF1 (zinc finger ZZ-type and EF-hand domain containing 1)
- APAF1 (apoptotic peptidase activating factor 1)
- CLN8 (CLN8 transmembrane ER and ERGIC protein)
- SMAD3 (SMAD family member 3)
- HNRNPL (heterogeneous nuclear ribonucleoprotein L)
- CYP51A1 (cytochrome P450 family 51 subfamily A member 1)
- BCR (BCR activator of RhoGEF and GTPase)
- CLSTN1 (calsyntenin 1)
- ITCH (itchy E3 ubiquitin protein ligase)
- CD47 (CD47 molecule)
- CTRB2 (chymotrypsinogen B2)
- FGA (fibrinogen alpha chain)
